Gene list: CDK19 knockdown 96h HEPG2
Species: Homo sapiens
Database: Enrichr library L1000 Kinase and GPCR Perturbations
Set type: genes differentially expressed after knockdown, knockout, mutation or overexpression of the named gene
Resource: https://clue.io/

Up-regulated or higher (300):
AANAT, ABCC9, ACSBG2, ADAM3A, ADCYAP1R1, AGFG2, AGPAT4, AGRP, AKAP6, AKIRIN2-AS1, ANKRD36BP2, AP4E1, APC, AQP6, ARR3, ASMT, ASPHD1, ATF7, ATP8B3, ATXN3L, B3GALT1, BAZ2B, BEAN1, BPESC1, BPY2,
C11orf68, C19orf73, CABP2, CALCR, CATSPERG, CCDC134, CCT8L2, CDH20, CDKN2A-AS1, CFAP68, CHODL, CHRNB3, CHRNB4, CINP, CNGA3, CNOT4, CNTLN, COLQ, CR1, CRLF2, CRYBA1, CT55, CTAGE1, CTAGE11P, CUL3,
CUL5, DELEC1, DHX34, DKFZP434C153, DNAJC28, DRD3, EDA, EDDM3A, ELOA2, EPHA5, ETV2, EVI5, EXOC6B, FAM13C, FAM186A, FAM204A, FBXO22, FBXO4, FCGR1A, FLJ13224, FOXE3, FOXN1, G6PC2, GABRG3, GAN,
GDF15, GLRA3, GPATCH1, GPATCH2L, GPR135, GPR32, GPX5, GRK4, GUCY1B2, H1-1, H2AC13, H2AC15, H2AC4, H2BC13, H2BC17, H3C12, H3C6, H3C7, H4C2, H4C4, H4C5, H4C6, HAND2, HES2, HK3,
HOXB8, HOXD12, HR44, HRH4, HTR1D, IFNA2, IFNA5, IFNA6, IL12B, INVS, ISG20L2, JAK3, KCNA2, KCNK13, KCNV2, KDM4D, KIR3DX1, KLHL20, KLHL26, KLHL35, LAMB4, LILRA1, LILRA3, LILRA5, LILRB2,
LINC00474, LINC00588, LINC00837, LINC01587, LLPH, LOC100093698, LOC100130331, LOC100130741, LOC100131298, LOC100287483, LOC100287590, LOC100505960, LOC646934, LRIT1, LRRC3, LTF, LZTS1, MAGEB4, MAGEC3, MGC13053, MINAR1, MLNR, MMP20, MMP27, MPIG6B,
MSH4, MTMR8, MTNR1A, MUSK, MYCNOS, NAG18, NEUROD4, NEUROG1, NEUROG2, NFKB2, NOP14-AS1, NPPC, NPY2R, NR6A1, NRL, NTN1, NUDT7, OPN1SW, OPRM1, OR10C1, OR10H2, OR12D2, OR12D3, OR1A2, OR2B2,
OR2J2, OR2J3, OR2W1, OR3A1, OR7C1, OR7E19P, OSGIN2, PARD6B, PBOV1, PCDH1, PCDH11X, PCDHA2, PCDHB17P, PCDHB8, PDE12, PHAF1, PMS2P4, POU6F2, PPIAL4A, PPP1R2C, PPY, PREX2, PRO2012, PRO2964, PRPS1L1,
PRUNE1, PRY, PSMD9, PTH, RAB9BP1, RBM12B-AS1, RBMXL2, RCVRN, REG1CP, RNF17, RNF216, RPA4, RPL7, RPS24, RPS2P45, RXFP3, SARDH, SBNO1, SCAND2P, SCRT1, SEC22A, SENP5, SH2D3C, SH3BP2, SIGLEC7,
SIKE1, SIRT4, SKIL, SLC14A2, SLC24A1, SLC24A2, SLC25A30, SLC33A1, SLC4A10, SLC6A2, SLC6A5, SMAD5-AS1, SMIM2, SOCS7, SOX14, SP4, SPAM1, SPATA31C2, SPATA31F2P, ST8SIA2, STEEP1, SYCE1L, SYNJ1, TAAR3P, TACR1,
TAF1, TAS2R16, TAS2R4, TAS2R8, TAS2R9, TDRD1, TFIP11, TIAL1, TIAM2, TIGD6, TIMM8A, TMLHE, TNFSF11, TNP2, TRHR, TRIP11, TRPC5, TRPM1, TRPV5, TTTY2, TULP1, UBQLN3, UBXN1, USH2A, VPS53,
WDR25, WNT1, WNT3, XIAP, ZBTB33, ZBTB48, ZCCHC14, ZMYM5, ZNF157, ZNF174, ZNF214, ZNF224, ZNF225, ZNF235, ZNF324B, ZNF391, ZNF41, ZNF442, ZNF460, ZNF473, ZNF484, ZNF549, ZNF614, ZNF780B, ZNF79

Down-regulated or lower (300):
A4GNT, ACOT11, ACTG1, ADAMTS13, ADAMTS7, ADAMTS8, ADCY2, ADGRB1, ADI1, ADM2, AGAP2, AHI1, ALDH7A1, ALS2CL, AMELY, ANGPT4, APBA1, APOE, APOL5, ARHGEF16, ARMC7, ASIC2, ASIC4, ATF6B, ATG10,
ATG5, ATP4B, ATXN10, AVPR1B, B3GAT1, B3GNT4, BAZ2A, BCAP29, BEST2, BTN3A1, C3orf36, CABIN1, CACNA1I, CACNG4, CACNG5, CATSPERZ, CCDC57, CCNP, CDK19, CDYL, CEND1, CEP250, CEP43, CETN1, CFAP70,
CHAF1A, CHRNB2, CHRND, CHRNE, CHTOP, CIB2, CLSTN3, CNNM1, COQ3, COX10, CPLANE2, CPNE6, CRTC1, CRYGB, CSDC2, CTIF, DCHS2, DCTD, DCTN1, DDO, DDX51, DENND6B, DGKQ, DHX15, DHX9,
DKFZP434A062, DMTN, DNAH6, DOC2B, DPF1, DRD2, DRG2, DRP2, DTNB, DTX2P1-UPK3BP1-PMS2P11, DTX3, DUS2, E2F4, EDA2R, EEF1AKMT2, EFNB3, EMC1, EPM2A, EPO, EXD2, EXTL1, FAM153A, FAM66D, FHIT, FLJ11710,
FRAS1, FRMD8, FRMPD4, FSTL4, FUT5, GABRR2, GALR1, GAR1, GAST, GATA2, GCM1, GGA3, GH2, GJB4, GJC2, GMEB1, GMEB2, GNG3, GNRH2, GP9, GPC1, GPR137, GPR31, GRIA3, GRIN1,
GRK2, GRM4, GSK3A, GSTCD, GSTT4, GUCA1B, HAP1, HCFC1, HECW1, HEYL, HRH3, HTR6, IGHG1, IHH, IL13, IL1RAPL2, IL21, INE1, INTS3, IPO8, IQCK, JPH2, KANSL3, KAZN, KCNA10,
KCNC3, KCNE2, KCNQ4, KIAA1614, KIR2DL4, KLHL22, KRT8, KRTAP5-8, KRTAP5-9, KSR1, LIMD1, LIMK2, LINC02249, LMAN1L, LMF2, LMTK1, LMTK2, LOC100131510, LOC157627, LOC441601, LOC79999, LOXL3, LRRN2, LYPLA2P1, MADD,
MAPK11, MBTPS2, MC3R, MDFI, MFN2, MGAT3, MIIP, MIR600HG, MOGAT2, MPPED1, MRPS27, MTHFR, MUC8, MYCT1, NASP, NECTIN1, NEU2, NIPAL2, NME1, NOP56, NPTXR, NPY4R, NUDC, NUP93, OBP2A,
OSBPL7, OVGP1, OXT, PAK1, PAX7, PCDHGB5, PCNA, PDE1B, PDE6A, PEX7, PFN1, PHF24, PHLDB1, PIWIL2, PLCH2, PLD2, PLXNB1, PNPLA2, POMT2, POU6F1, PPIL2, PRAMEF12, PRKAR1B, PROP1, PRR34,
PRRG3, PSD, PTPRS, RAB3B, RAE1, RBBP9, REEP2, RERE, RLBP1, RNASEL, RPL39, RPL7A, RPS18, RPS23, RPS28, RPS4X, RXRB, SAA3P, SCMH1, SEMA4F, SEMA6B, SENP3, SF3A1, SFT2D2, SGCD,
SHBG, SLC22A14, SLC22A5, SLC25A22, SLC5A2, SLC5A5, SNPH, SNU13, SNX15, SNX3, SPN, SPRY4, SPTB, SPTBN4, SRCAP, SSTR3, SSX5, SUMO3, SYDE1, SYT5, TCF20, TIMCC, TIMELESS, TLE6, TMEM121,
TMEM143, TMEM94, TOM1L2, TPSG1, TRIM10, TRIM3, TRIT1, TRPM6, TTC21B, TYMS, UBAP2L, UBE2L3, UBE4B, UBOX5, USP5, UTRN, VWA7, WDR48, WIPF2, XKR8, XRCC6, ZFR2, ZMYM3, ZNF208, ZNF835
